Organism: Mus musculus
Source: Enrichr library HDSigDB Mouse 2021
Set type: gene signatures collected for Huntington's disease research
Resource: https://www.hdinhd.org/

Genes (350):
Abcc4, Abhd3, Abi3bp, Ablim2, Acap2, Acot11, Acsl3, Adam19, Adarb1, Adgrl4, Ago3, Ahcyl1, Akap13, Amt, Ankrd13c, Anks1b, Apln, Arhgap31, Arhgap5, Ark2c, Arpp21, Arrb1, Arrdc3, Asb4, Aspa,
Asrgl1, Atp10a, Atp6v0a2, B3galt5, Baiap2, Banp, Bclaf3, C2cd5, Cables1, Cabp7, Camk2n1, Ccdc141, Ccn4, Ccnt2, Ccp110, Cdh19, Cdhr4, Cdkn1a, Cdyl2, Celf2, Cep83, Cers6, Cfap69, Cfap74, Chst11,
Chst2, Cldn11, Clic5, Clmn, Clmp, Col20a1, Col4a1, Col4a2, Cpm, Crot, Csdc2, Daam1, Daam2, Dapk1, Ddah1, Ddhd1, Ddi2, Desi1, Dgat2l6, Dio2, Dmkn, Dmpk, Dnah10, Dnah11, Dnajc1,
Dock10, Dpy19l3, Dtna, Dusp11, Dusp19, Ednrb, Efhd1, Elapor1, Elovl1, Eml5, Epha10, Ephx2, Epn2, Eps8, Erbin, Eri2, Ermn, Etnppl, Fa2h, Fads1, Fam107a, Fam120a, Fam171a1, Fam184a, Fam193b,
Far1, Fat3, Fbln2, Fermt2, Fgd6, Fgfr3, Fip1l1, Fkbp5, Fmnl2, Fnbp1, Fndc3b, Frmd7, Fubp1, Galnt7, Garem1, Gatm, Gcnt1, Gdpd5, Gfod1, Gja1, Gjc3, Gldc, Glul, Gpam, Gpm6b,
Gpr153, Gpr17, Gpr83, Gprc5b, Gpt, Grin2c, Grm3, Grm4, Hapln2, Heatr1, Heatr6, Hif3a, Hip1, Hipk4, Homer2, Hpn, Htra1, Htt, Igfbpl1, Igsf11, Il33, Inafm2, Inf2, Inpp5a, Inpp5j,
Ireb2, Itga9, Itih3, Itpk1, Ivns1abp, Jcad, Kcnj10, Kcnk13, Kcnn2, Kctd1, Kif13b, Klhdc7a, Klhl29, Klhl3, Kmt5c, Lgr5, Lgr6, Lims2, Lingo3, Lix1, Lonrf3, Lrch3, Lrp8, Luc7l, Luzp2,
Lztfl1, Lzts3, Mal, Map2, Map4k5, Map7, Mapk4, Mbp, Mcf2l, Mdn1, Megf10, Megf11, Mertk, Mettl17, Mfap3l, Mfge8, Mfn1, Mfsd2a, Mki67, Mlph, Mobp, Msi2, mt-Nd2, Myo6, Myo9b,
Ndrg1, Ndrg2, Ndufaf4, Nectin1, Nedd4l, Nek1, Nhsl2, Nktr, Nostrin, Nptx2, Ntrk2, Nwd1, Omp, Orc4, P3h3, Pacsin2, Paqr8, Paxbp1, Pde8a, Pde9a, Pdp1, Phka1, Phlpp1, Picalm, Pik3c2b,
Pim1, Pitpnc1, Pitpnm2, Pkd2l1, Pla2g7, Plcd4, Plekha2, Plekhg1, Plekhg4, Plk5, Plp1, Plpp3, Ppig, Ppp1r16b, Ppp4r4, Prpf38b, Prr18, Prr5, Prss23, Ptcd3, Ptch1, Ptprz1, Pxdn, Qdpr, Ralgps2,
Rasd1, Rasgrp3, Rasl10b, Rb1, Rfx4, Rgs20, Rhog, Rilpl1, Rin1, Rin2, Rnf20, Rpe65, Ryr1, S1pr1, Sack1d, Sash1, Sccpdh, Scgn, Schip1, Scrt2, Selenop, Sema4a, Sema5b, Sema6d, Senp8,
Sfxn5, Sh2d5, Shisa3, Shisa7, Sipa1l1, Slain1, Slc1a2, Slc1a3, Slc25a37, Slc39a2, Slc4a11, Slc4a4, Slc6a11, Slf2, Slfn5, Smad5, Smim3, Snrnp48, Sp8, Sp9, Spred1, Srek1, Srrm1, Srsf10, Srsf7,
Ssh2, St18, St3gal4, St8sia2, Stard8, Stk38, Syne4, Taf4, Tamalin, Tanc1, Tbc1d4, Tbx3, Tead1, Tesc, Tgfa, Tial1, Timp4, Tmc4, Tmem229a, Tmem86b, Tmod1, Tnpo1, Traip, Trank1, Trim2,
Trim59, Trim9, Tspan2, Ttll3, Ttyh1, Txlng, Ubr5, Unc5b, Vcan, Vcl, Vhl, Vipr2, Wipf3, Wnk1, Wwc1, Zbtb16, Zbtb17, Zcchc7, Zdhhc20, Zhx2, Zhx3, Zic3, Zmiz1, Zmym6, Zmynd8

Gene set: Down-regulated Genes In Cortex Of 10 Mon HD Q140 Mice Vs Q20 GSE78272
Study: GSE78272
